# Expression In VUB01 Vs VUB03 NPCs GSE7178

Organism: Homo sapiens
Source: Enrichr library HDSigDB Human 2021
Set type: gene signatures collected for Huntington's disease research
Resource: https://www.hdinhd.org/

Genes (107):
- MNS1 (meiosis specific nuclear structural 1)
- RWDD2B (RWD domain containing 2B)
- GSTT1 (glutathione S-transferase theta 1)
- AMPD3 (adenosine monophosphate deaminase 3)
- ZNF354C (zinc finger protein 354C)
- MEIS3P1 (Meis homeobox 3 pseudogene 1)
- FKBP1C (FKBP prolyl isomerase family member 1C)
- DDX3Y (DEAD-box helicase 3 Y-linked)
- PURA (purine rich element binding protein A)
- ENOX2 (ecto-NOX disulfide-thiol exchanger 2)
- C1GALT1C1 (C1GALT1 specific chaperone 1)
- NLGN4Y (neuroligin 4 Y-linked)
- ZXDB (zinc finger X-linked duplicated B)
- RTL8C (retrotransposon Gag like 8C)
- NNAT (neuronatin)
- ZNF248 (zinc finger protein 248)
- BEX4 (brain expressed X-linked 4)
- INPP5F (inositol polyphosphate-5-phosphatase F)
- ZDHHC9 (zDHHC palmitoyltransferase 9)
- RBMX2 (RNA binding motif protein X-linked 2)
- NKRF (NFKB repressing factor)
- B3GLCT (beta 3-glucosyltransferase)
- FUNDC1 (FUN14 domain containing 1)
- BIRC8 (baculoviral IAP repeat containing 8)
- NDUFB11 (NADH:ubiquinone oxidoreductase subunit B11)
- NET1 (neuroepithelial cell transforming 1)
- GPM6B (glycoprotein M6B)
- MEIS3P2 (Meis homeobox 3 pseudogene 2)
- NKAP (NFKB activating protein)
- EDNRB (endothelin receptor type B)
- MTMR1 (myotubularin related protein 1)
- CTSO (cathepsin O)
- ZXDA (zinc finger X-linked duplicated A)
- UBE2A (ubiquitin conjugating enzyme E2 A)
- RLN2 (relaxin 2)
- AMACR (alpha-methylacyl-CoA racemase)
- RPS4X (ribosomal protein S4 X-linked)
- RGMB (repulsive guidance molecule BMP co-receptor b)
- RLN1 (relaxin 1)
- CUTALP (cutA divalent cation tolerance like, pseudogene)
- CHURC1 (churchill domain containing 1)
- RTL8A (retrotransposon Gag like 8A)
- HLA-DRB1 (major histocompatibility complex, class II, DR beta 1)
- RALB (RAS like proto-oncogene B)
- USP9Y (ubiquitin specific peptidase 9 Y-linked)
- PIR (pirin)
- TCEAL1 (transcription elongation factor A like 1)
- CALCA (calcitonin related polypeptide alpha)
- PABPC4L (poly(A) binding protein cytoplasmic 4 like)
- CCDC91 (coiled-coil domain containing 91)
- WDR44 (WD repeat domain 44)
- STAG2 (STAG2 cohesin complex component)
- PSMD10 (proteasome 26S subunit, non-ATPase 10)
- CAT (catalase)
- KDM4B (lysine demethylase 4B)
- EIF1AX (eukaryotic translation initiation factor 1A X-linked)
- PABIR3 (PABIR family member 3)
- HLA-DRB5 (major histocompatibility complex, class II, DR beta 5)
- MORF4L2 (mortality factor 4 like 2)
- WDR90 (WD repeat domain 90)
- PDHA1 (pyruvate dehydrogenase E1 subunit alpha 1)
- KANSL1 (KAT8 regulatory NSL complex subunit 1)
- EIF1AY (eukaryotic translation initiation factor 1A Y-linked)
- ITGB1BP1 (integrin subunit beta 1 binding protein 1)
- RTL8B (retrotransposon Gag like 8B)
- QPCT (glutaminyl-peptide cyclotransferase)
- TULP3 (TUB like protein 3)
- UBA1 (ubiquitin like modifier activating enzyme 1)
- FKBP1A (FKBP prolyl isomerase 1A)
- NLGN4X (neuroligin 4 X-linked)
- NAP1L5 (nucleosome assembly protein 1 like 5)
- DRC4 (dynein regulatory complex subunit 4)
- HLA-DRB4 (major histocompatibility complex, class II, DR beta 4)
- PWWP3B (PWWP domain containing 3B)
- EIF2S3 (eukaryotic translation initiation factor 2 subunit gamma)
- CHM (CHM Rab escort protein)
- XIAP (X-linked inhibitor of apoptosis)
- RNF213 (ring finger protein 213)
- DRC11 (dynein regulatory complex subunit 11)
- DCAKD (dephospho-CoA kinase domain containing)
- MEIS3 (Meis homeobox 3)
- TRAPPC2 (trafficking protein particle complex subunit 2)
- HELQ (helicase, POLQ like)
- IAH1 (isoamyl acetate hydrolyzing esterase 1 (putative))
- KDM5D (lysine demethylase 5D)
- GNAI3 (G protein subunit alpha i3)
- SUMF1 (sulfatase modifying factor 1)
- PSPH (phosphoserine phosphatase)
- WARS2 (tryptophanyl tRNA synthetase 2, mitochondrial)
- USP11 (ubiquitin specific peptidase 11)
- THNSL2 (threonine synthase like 2)
- CFLAR (CASP8 and FADD like apoptosis regulator)
- MED30 (mediator complex subunit 30)
- SLITRK4 (SLIT and NTRK like family member 4)
- TUSC1 (tumor suppressor candidate 1)
- MTM1 (myotubularin 1)
- VAMP5 (vesicle associated membrane protein 5)
- TMEM164 (transmembrane protein 164)
- C1QTNF3 (C1q and TNF related 3)
- MCTS1 (MCTS1 re-initiation and release factor)
- RAP2C (RAP2C, member of RAS oncogene family)
- EIF2S3B (eukaryotic translation initiation factor 2 subunit gamma B)
- HLA-DRB3 (major histocompatibility complex, class II, DR beta 3)
- UTY (ubiquitously transcribed tetratricopeptide repeat containing, Y-linked)
- RBBP7 (RB binding protein 7, chromatin remodeling factor)
- PEG3 (paternally expressed 3)
- SLC25A14 (solute carrier family 25 member 14)

Study: GSE7178
